PRSS2 OE human GSE32056 sample 2340
Homo sapiens, Enrichr library Gene Perturbations from GEO

Study: GSE32056
Set type: genes differentially expressed after knockdown, knockout, mutation or overexpression of the named gene
Resource: http://www.ncbi.nlm.nih.gov/geo/

Up-regulated or higher (344):
ABCF1 ACTR1A ADD3 ADK ADRB2 AIDA ANAPC11 ANXA8 AP2S1 AP3S1 AQP3 AREG ARHGAP29 ARMCX1 ARPC1A ATP5MC3 ATP5MG ATP5MJ ATP5MK ATP5PB ATP6V1E1 AZIN1 B2M BAG3 BAG6
BCHE BEX3 BLOC1S2 BOLA3 BUB3 C11ORF48 C14orf119 C19orf33 C6orf62 CALR CBX1 CCND2 CCNG1 CCT6A CD47 CD59 CDC45 CDK1 CEP55 CHCHD1 CHCHD2 CHMP2A CISD1 CKMT1A CLIC1
CLTA COMT COX5B COX6B1 COX6C COX7A2 COX7A2L COX7C COX8A COXFA4 CRKL CSNK2B CSTF3 CTBP2 CTSV CUTA CXCL1 CXCL2 CXCL3 CXCL8 CYCS DCK DCTN3 DDR1 DDT
DDX21 DDX39B DENND10P1 DGCR6L DKK1 DKK3 DMAC1 DNAJA1 DNAJC9 DSP DUSP6 EBPL ECHS1 EEF1G EIF3E EIF3H EIF3K EREG ETF1 F2RL1 FABP5 FBL FEN1 FEZ1 FGFBP1
FHL1 FJX1 FNTA FOS FOXD1 FRMD6 FTH1 FTH1P5 GANAB GGCT GHITM GJA1 GJB2 GLRX5 GMNN GNAI3 GNG5 GPI GPX1 GRSF1 GSTO1 GUCD1 H3-3B HDHD5 HINT1
HK1 HLA-A HLA-B HLA-C HLA-E HLA-F HLA-G HMGN4 HNRNPAB HNRNPF HSCB HSPA1A HSPA5 HSPB1 HSPE1 IER3 IFI27 IFIT3 IFITM1 IFITM2 IFITM3 IL1B IL24 IMPA1 IPO7
ITM2B KCTD12 KDELR1 KGD4 KIAA1191 KIFBP KPNB1 KRT14 KRT17 KRT19 KRT5 LAMTOR5 LDHB LNCAROD LOC100129361 LOC100505584 LOC100505937 LSM2 LTBP2 LYSET MANF MAPK1 MDH1 MED15 MED24
MELK MEST METTL23 MIF MLLT11 MRPL22 MRPL32 MRPL33 MRPL36 MRPL40 MRPS16 MRPS17 MRPS21 MSN MT1E MT1F MT1H MT1HL1 MT1X MT2A MTPN NBPF15 NCOA4 NDUFA12 NDUFA3
NDUFA8 NDUFB1 NDUFB5 NDUFB6 NDUFB8 NELFE NFKBIA NHP2 NIPSNAP2 NOLC1 NOP10 NSA2 NT5E OAT OCIAD2 OPHN1 ORC3 ORMDL2 OST4 P4HB PABPC3 PCBP1 PDCD10 PDLIM1 PDZD11
PFDN1 PFN2 PI4KAP2 PITPNB PLAU PLGRKT POLR2G POLR2K POLR2L PPA1 PPIF PPP1R18 PPP3CB PRDX3 PRELID1 PRRC2A PSAP PSMB3 PSMB9 PSMD8 PTDSS1 PTENP1 PTTG1 RAB1A RAB25
RAB31 RACK1 RAI14 RANBP1 RAP1B RHOG RPL13A RPL18 RPL22L1 RPL31 RPL36AL RPL39 RPS11 RPS19 RPS2 RPS6 RRAGA RRM2 S100A2 SAT1 SCD SDC1 SDF2L1 SEC31B SELENOW
SERINC1 SF3B5 SGK1 SHC1 SKA2 SLC25A46 SLC25A6 SLC38A2 SLC7A5 SMC4 SMNDC1 SMURF2 SNHG16 SNHG6 SNRPD2 SNRPD3 SNRPG SNX6 SORL1 SRP19 SRRD SSR4 SSRP1 STOML2 SUB1
TAF9 TAP1 TBCB TCF19 TDP2 TIMM10 TIMM23 TIPARP TM2D2 TMA7 TMBIM6 TMEM167A TMEM258 TMEM41B TMEM9B TMSB10 TMX1 TNF TOMM5 TUBA1A TUBB TUSC1 UAP1 UBA2 UBE2L3
UBE2S UFD1 UQCR10 UQCRB UQCRFS1 UQCRH UQCRQ UTP3 VDAC2 VDAC3 VIM VPS26A YWHAG YWHAZ ZDHHC16 ZFP36 ZNG1A ZNG1F ZWINT

Down-regulated or lower (256):
ABHD3, ACADVL, ACTL6A, ADIRF, ADM, ADRM1, AFG3L2, AKR1B1, AKR1C1, AKR1C3, ALDH1A3, ALDOA, ANXA2P2, ANXA3, ANXA5, ATP5F1E, AURKA, BAG2, BANF1, BIRC2, BRI3BP, BRMS1, C12orf75, C1QBP, CAP1,
CAV1, CAV2, CCND1, CCT8, CDC123, CDC20, CDC25B, CDC42, CDH1, CDK2AP1, CEP20, CFL1, CKS2, CLIC4, CMSS1, CNN3, COPS3, COTL1, CPNE1, CREG1, CST6, CTNNAL1, CYC1, DCUN1D5, DDOST,
DPM1, DRAP1, DSTN, ECI2, EEF1D, EEF2, EIF4A1, EIF4A3, EIF5A, EIF6, ELOVL5, EMG1, ENO1, EPCAM, EPHA2, ERH, ERP29, ETFA, EZR, F3, FAU, FIBP, FKBP1A, FLII, FLNA,
FOSL1, FTL, G6PD, GADD45A, GCLC, GCSHP5, GDI2, GINS1, GNAS, GNB1, GPRC5A, GSTP1, GTPBP4, HIF1A, HMGB3, HMGN2, HMGN3, HSPA8, HSPH1, IARS1, IL1R2, ITPA, JAG1, KARS1, KIF5B,
KPNA2, KRT18, KRT8, LAMB3, LASP1, LRRC47, MAEA, MAGEA4, MAL2, MBD2, MCM2, MCM3, MGME1, MICU2, MKKS, MMADHC, MMP1, MMUT, MRPL49, MT-ATP6, MT-CO1, MT-ND2, MT-ND3, MT-ND4, MYL12B,
MYL6, NAA20, NAA50, NACA4P, NAP1L1, NDUFAB1, NDUFB9, NDUFS5, NEAT1, NELFCD, NIT2, NME1, NONO, NOP56, NOP58, NPTN, NQO1, ODC1, OLA1, ORC6, PABPC4, PARK7, PARP1, PCNA, PFAS,
PFDN4, PFKP, PFN1, PGAM1, PHB2, PLS3, PPP1CA, PRDX1, PRDX4, PRELID3B, PRMT5, PRNP, PSAT1, PSMA7, PSMB6, PSMC1, PSMD2, PSMG1, PSMG2, PTMA, RAE1, RAN, RBBP8, RBMS1, RCC2,
RFLNB, RNASEK, RPL11, RPL21, RPL22, RPL24, RPL27, RPL4, RPL5, RPL6, RPL7, RPL9, RPLP0P6, RPN2, RPS13, RPS18, RPS21, RPS25, RPS26, RPS3, RPS4X, RPS8, RPS9, RPSA, S100A16,
S100A6, SACK1D, SDCBP, SEH1L, SERPINB2, SETP4, SFTA1P, SH3BGRL3, SLC7A11, SNAPC1, SNRPA1, SNRPB, SNRPB2, SNRPD1, SNX5, SOD1, SRSF9, SRXN1, STAG2, SUMO2, TFRC, TGFBI, THBS1, TMED2, TMEM123,
TMEM14A, TMEM14B, TMEM230, TOMM34, TOMM7, TPD52L2, TPX2, TRAM2, TRIM16, TRMT112, TRMT5, TUBA4A, TUBB3, TUBB6, TVP23B, TXN, TXNDC17, TXNDC5, TXNRD1, UBE2C, UBE2E3, UHRF1, UPP1, USP14, VEGFC,
VPS51, XRN2, YAP1, YES1, YTHDF1, ZFAS1
